Organism: Homo sapiens
Source: Enrichr library LINCS L1000 Chem Pert
Set type: genes differentially expressed after treatment with a drug or compound
Resource: https://clue.io/

Up-regulated or higher (61):
- AAGAB (alpha and gamma adaptin binding protein)
- ACTR1A (actin related protein 1A)
- ADD3 (adducin 3)
- ADH5 (alcohol dehydrogenase 5 (class III), chi polypeptide)
- ADO (2-aminoethanethiol dioxygenase)
- AGRN (agrin)
- AKT3 (AKT serine/threonine kinase 3)
- ALDH6A1 (aldehyde dehydrogenase 6 family member A1)
- AMDHD2 (amidohydrolase domain containing 2)
- AP3S2 (adaptor related protein complex 3 subunit sigma 2)
- ARFGAP2 (ARF GTPase activating protein 2)
- ARID5B (AT-rich interaction domain 5B)
- ASGR1 (asialoglycoprotein receptor 1)
- ASMT (acetylserotonin O-methyltransferase)
- ATF7IP (activating transcription factor 7 interacting protein)
- ATP11B (ATPase phospholipid transporting 11B (putative))
- AZI2 (5-azacytidine induced 2)
- BCAT1 (branched chain amino acid transaminase 1)
- BCLAF1 (BCL2 associated transcription factor 1)
- C5 (complement C5)
- CALHM2 (calcium homeostasis modulator family member 2)
- CASP6 (caspase 6)
- CCDC144A (coiled-coil domain containing 144A)
- CD84 (CD84 molecule)
- CD93 (CD93 molecule)
- CLDN3 (claudin 3)
- CREBBP (CREB binding lysine acetyltransferase)
- CYLD (CYLD lysine 63 deubiquitinase)
- DAG1 (dystroglycan 1)
- DIMT1 (DIM1 rRNA methyltransferase and ribosome maturation factor)
- EDEM3 (ER degradation enhancing alpha-mannosidase like protein 3)
- EHD1 (EH domain containing 1)
- EPN2 (epsin 2)
- ESR2 (estrogen receptor 2)
- ETHE1 (ETHE1 persulfide dioxygenase)
- FN1 (fibronectin 1)
- FOXG1 (forkhead box G1)
- GLP1R (glucagon like peptide 1 receptor)
- GPR161 (G protein-coupled receptor 161)
- GRB10 (growth factor receptor bound protein 10)
- HBEGF (heparin binding EGF like growth factor)
- HEXA (hexosaminidase subunit alpha)
- HPRT1 (hypoxanthine phosphoribosyltransferase 1)
- IFNA2 (interferon alpha 2)
- KLHDC2 (kelch domain containing 2)
- LOXL1 (lysyl oxidase like 1)
- MAN2B1 (mannosidase alpha class 2B member 1)
- MBNL1 (muscleblind like splicing regulator 1)
- MPC2 (mitochondrial pyruvate carrier 2)
- NOL3 (nucleolar protein 3)
- PIK3R3 (phosphoinositide-3-kinase regulatory subunit 3)
- PKP3 (plakophilin 3)
- PLS1 (plastin 1)
- PROS1 (protein S)
- RAB27A (RAB27A, member RAS oncogene family)
- SCP2 (sterol carrier protein 2)
- TP53 (tumor protein p53)
- TPM1 (tropomyosin 1)
- TRAPPC6A (trafficking protein particle complex subunit 6A)
- TUBB6 (tubulin beta 6 class V)
- UTP25 (UTP25 small subunit processome component)

Down-regulated or lower (109):
C2CD2 NOS2 PKLR WNT7A PLXNA1 GM2A PDX1 CUL9 ITCH ATXN1 TGFBR2 PPP1R7 IL22RA1 ADGRE3 SMNDC1 NPAS2 NR4A2 RPA1 OXCT1 ALDH18A1 GK HSPB7 BCKDHB AMH CDKN2D
IGFALS ARMC8 RPL39L MAPRE3 LHX1 GABBR2 PLS3 MFNG PLSCR2 ITPR1 NALF2 RREB1 GUCY1A2 PSME2 B4GALT7 FOLH1 HLA-DRA TAF4 ARSD BCAR3 ZNHIT2 PLSCR4 RPL37 PRAMEF11 FGF14
SLC29A1 TEAD3 RRP12 CNOT4 WSB2 H2AC16 ZNHIT3 GABRG2 PPFIBP2 ATP5MJ REEP4 PLXDC1 C19orf53 SPTAN1 PRDM2 ZNHIT6 LSR DCAF11 ZNF787 IFNA14 DSG2 RADX KAT8 KIFBP CAPG
DVL1 HMBS PLP1 ID3 CRK DUSP3 NRG1 XK DMP1 NPEPL1 TADA3 SHB PPIA ZNF79 CES3 AMD1 PTMA ELK1 FXYD7 AKT1 ZNF783 TMT1A PRKCI IER3IP1 ID4
TPD52L2 TRPM3 KCNQ2 COA1 ASAP2 IL27RA COCH ANKRD27 MYL9

Set: CPC013 VCAP 24H-nrb 03823-10.0
